C1orf115
Homo sapiens, CM4AI KOLF21J CRISPRi Gene Perturbation Atlas, Harmonizome

Up-regulated genes (265):
A1CF, ABCB4, ACOT12, ADGRA3, ALDOB, ALLC, AMER3, AMTN, AOC3, APOF, ARHGAP25, ARHGAP36, ARHGAP40, ARID4B, ARMC12, ARR3, ASCC3, ASIC1, ASPA, ATP1A4, AXL, BGN, BHLHE40, BIN2, C17orf114,
C1orf87, C2orf92, CA1, CACNA1S, CALCA, CALR, CAPN14, CARNS1, CC2D1A, CCDC152, CCDC170, CCDC78, CCDC89, CCDC9B, CCL25, CCL27, CCR7, CD48, CD52, CDH13, CFAP251, CFAP54, CH25H, CIST1, COLEC10,
CPN2, CPSF4L, CPZ, CRB1, CSH2, CX3CL1, CXCL1, CYP2E1, DCST2, DEFB131B, DEGS2, DLK1, DMAC2L, DNAH12, DNAI4, DNAJB13, DPRX, DRC1, DUSP9, EBF2, EIF4E1B, ELOA2, ELOVL3, ENTPD7, EPGN,
EPHA1, EXTL1, FAM110D, FAM234B, FNDC8, FOXP3, FSHR, FZR1, GALNT4, GJB3, GOLGA6L4, GPR12, GPR142, GPR179, GPR26, GPRASP3, GRAP2, GYPB, GYPE, H2AC15, H2BC3, H2BW1, H2BW2, H3C14, HES2,
HEXD, HHIPL2, HKDC1, HLA-DQB2, HMGB4, HPCAL4, HYPK, IER5L, IGFBP3, ISL1, ITGAX, ITGBL1, ITIH6, ITPKA, JPH3, JUND, KCNK3, KDM3B, KMT2B, KRTAP2-3, KY, LAMB4, LIMS4, LONP1, LTBP2,
LYVE1, MAB21L2, MAG, MAGEA4, MAMLD1, MAP1B, MARCHF8, MDC1, MINAR2, MIOX, MIS18BP1, MLANA, MRPL45, MS4A13, MTHFR, MUC1, MYH15, MYL10, MYMK, NAPSA, NEU1, NHLRC4, NLGN3, NOTUM, NPIPB8,
NPPA, NR1H2, NR1H4, NSUN3, NT5E, NUPR1, NXPH4, NYAP2, OR1M1, OR2A1, OR2A5, OR2AG2, OR4D9, OR52K2, OR56A4, OR8D4, OSTN, OTOP1, OVOL1, OXT, PAG1, PCDH8, PDE7B, PDF, PDYN,
PFKFB1, PGA5, PGLYRP2, PIAS4, PIRT, PIWIL3, PLA2G4E, PLCD4, PLIN4, PMCH, PODN, POTEE, PRB3, PRC1, PRR18, PSCA, PSMA8, PTH, PTPRH, RAB5B, REPS2, RHCE, RIPPLY2, RLBP1, RNASEH2A,
RRAD, RTBDN, RUMY1, S1PR5, SAXO4, SCAF11, SCN2A, SCNN1G, SDSL, SENP6, SIX3, SLC22A16, SLC45A3, SLC49A4, SLC5A9, SLCO2B1, SLX1A, SMIM17, SMLR1, SMYD5, SNTN, SNX2, SPAAR, SPACA5, SPACA9,
SPATA46, SPEF1, SPNS3, SPRN, STX6, SUPT20HL2, TADA1, TAF2, TARDBP, TBC1D3L, TBX3, TENT5C, TEX35, TGM2, THOC5, TMC3, TMC8, TMEM132D, TMEM191C, TMEM213, TMEM86B, TNFRSF18, TOP2A, TRIM15, TRIM73,
TRPC4AP, TRPV2, TRPV6, TTC39B, TUBA3D, TUBA4B, UNC5A, UPK1A, VCX3B, VN1R1, WFDC9, ZC2HC1B, ZNF598, ZNF765, ZNF829
